# Related C75 Arterial Hypertension GSE128358 2

Organism: Mus musculus
Source: Enrichr library RNAseq Automatic GEO Signatures Mouse
Set type: genes differentially expressed between conditions of a GEO RNA-seq study

Up-regulated or higher (249):
Ugt2b34 Igfbp1 H2ac13 Nr1h4 Apob Ca3 Mup18 Tdo2 Gdf1 Selenbp2 Itih2 Mup21 HIST1H2AP Etnk2 Ugt2b36 Igkv6-25 H2ax Slc38a3 Sds Gm15387 Acaa1b Prc1 C9 Mup9 Gnmt
Pck1 H2bc14 Gpr33 Fga Ccnb1 Itih3 Alb Ugt2b5 Serpina10 Tpx2 Pah Gc Hpx Ugt3a2 A1cf Tfr2 Akr1c6 Cyp2c37 Cyp2c67 Hsd17b13 Gm4332 Cyp1a2 Elovl2 Ccna2 Tmprss6
Mat1a Hpd Mup20 Pwwp4a Inhbe Apoh Mup3 Mup15 Slc27a5 Mup7 Clec4f Ces1c Cbs Cyp2d10 Ugt2a3 Col1a1 Grhl3 Rai2 Aadac Nat8f2 Mki67 Mug2 Ltc4s Cyp4a12a Serpina1d Slc26a4
Scel Ttk Evpl Elovl3 Ahsg Aspg Serpina1a F930015N05Rik Il11ra2 Gm15953 Slc25a47 Ighv1-18 E230025N22Rik Hao1 Armcx4 Ces3a Ccl21d Gm6344 Gtse1 Mup17 Mup10 Baat Serpina1e Ppp1r14d H2-Q10
Apon Arg1 Igkv4-72 Mug7-ps Heyl Gm18537 Ass1 Sox18 Gm11841 Ugt1a9 Fam181b Rgn G6pc1 Inhca Serpina1c Tmem265 Uroc1 Cyp2d26 Saa1 Lrtm2 Apoa4 Ambp Sprr2a2 Sult2a8 Cfhr2
Mug1 Mup16 H4c6 Apoa2 Apoa1 Cyp2c23 Iqgap3 Pzp2 Cyp3a11 Cyp2c68 Cpb2 Fbp1 Mup14 Hrg Adh7 Kif4 Kifc1 Rbp4 Serpina1b Keg1 Slc12a1 Cyp2c50 Fgg Cyp2a12 Slco1a1
F13b Habp2 Cxcl10 Cdh26 Ces3b Plxna1 Kng2 Ckap2 Ces2a Tmem254 Mbl2 H2ac15 Cyp2d9 Apoc3 Fgb Serpinf2 Cyp3a25 H3c15 C8b Abcc6 Cfhr4 Erdr1x Zfp1009 Cfi Fgl1
Ttr C8a Hnf1a H2bc15 Mup19 Cyp2c70 Gm16177 Retnla Hnf4a Dmgdh Uox Abcc2 Tmt1b Cyp2j5 F2 St6galnac4 Serpina3k Agmat Adh6-ps1 Cpn2 Mup1 Wnt3a H2bc3 Pagr1a Abcb11
F12 Plac9 Fcna Angptl8 Ephx2 Gulo Top2a Slc27a2 Hgd Creb5 Serpina4-ps1 Cps1 Itih1 Slco1b2 Hamp Fabp1 Pcdh1 Ugt2b1 Gm4294 Rdh7 Melk Kng1 Cyp4a12b Glis2 Bhmt
Cyp2c29 Cyp2e1 Saa4 Cacnb1 Orm1 Cdc20 Serpinc1 Cenpf Apoa5 Ighv5-12 Azgp1 Mup11 Igfbp2 Aldob Plg Frem3 Dlgap5 Or51a25 GM20425 H2ac10 Cyp4a14 Gm10108 Gm28635

Down-regulated or lower (250):
1700011L22Rik 1700084J12Rik 4930550C14Rik 5330417H12Rik 6330549D23Rik 9330159F19Rik Abcg2 Adam1b Adgre4 Agbl4 Alas2 Amph Anxa11 Apln Arsj AY074887 B3gat2 BC024139 Bmper Bpgm Ca12 Capza1-ps1 Ccl21b CCL21C Ccr7
Cd109 Cd28 Cers1 Chd9 Chn1 Clk1 Cnr1 Colq Cpa3 Crisp3 Csrnp3 Ctla2a Ctla2b Ctla4 Cxcl5 Cyp11b1 Cyp1a1 Dcdc2a Dner Dusp2 Dynlt1-ps1 Dynlt2a2 Dzip3 Eaf2 Ecm2
Fam107a Fas Fat3 Fgf12 Flt3l G530012D18Rik Gadl1 Gal3st2b Gbp10 Gbp6 Ggta1 Gimap4 Gjb6 Gm10052 Gm10163 Gm10171 Gm11025 Gm12070 Gm12388 Gm12577 Gm12751 Gm12808 Gm12895 Gm12896 Gm13288
Gm13453 Gm15626 Gm15710 Gm15836 Gm15921 Gm16107 Gm18492 Gm19777 Gm20445 Gm20648 Gm20708 GM21830 Gm2539 Gm26920 Gm27006 Gm29094 Gm37313 Gm5605 Gm6684 Gm6723 Gm8173 Gm8177 Gm8226 Gm8307 Gm8818
Gm8839 Gm9443 Gm9881 Gm9923 Gmnc Gpbp1 Gpr139 Gpr141 Grem1 Gvin-ps4 Gvin1 Gypa Hba-a1 Hba-a2 Hbb-bs Hbb-bt Ifi204 Ifitm6 Ighv1-42 Ighv1-54 Ighv1-76 Ighv1-82 Ighv1-9 Ighv5-17 Ighv5-9-1
Ighv6-6 Ighv8-12 Ighv9-2 Igkj3 Igkv1-117 Igkv12-46 Igkv13-84 Igkv13-85 Igkv14-111 Igkv15-103 Igkv4-55 Igkv5-43 Igkv6-17 Igkv6-20 Igkv8-27 Il21 Il5ra Inpp4b Jchain Jph1 Kcnb2 Kcnc2 Klrb1c Klrc1 Kpna2-ps
Lbx2 Lck Lhfpl5 Lrit1 Lrrc10 Lrrc55 Ly96 Lyve1 Lyz1 Mb Mc1r Minar2 Mpp3 Ms4a4c Msmo1 Mthfd2 Mup-ps16 Myh6 Myl2 Myt1l Nanp Ncan Nsg2 Olfm2 Or2k2
Or52j3 Pcdh15 Pcdh20 Pcsk2 Pgam1-ps2 Pira2 Pla2g2d Plat Plcb1 Plek Plk2 Plpp1 Ccn3 Ppargc1a Ppfia2 Ppp3r2 Prdm5 Prkn Ptpn5 Pus3 Rbm25 Rgs1 Rgs2 RP23-139E6.1 RP23-402O17.1
RP23-9C19.1 Rpl10-ps6 Rps13-ps1 Rps13-ps2 Rsad2 Sbk3 Sbspon Scml4 Scn3a Scn7a Serpinb10 Sesn1 Sh3gl2 Slamf1 Slc25a31 Slc25a53 Slc5a10 Slc7a13 Slco6c1 Sln Snca Spata31f3 Spta1 Tafa1 Tas2r108
Tasl2 Tent5c Tex53 Tgtp2 Tmem132c Tmem161b Tmem182 Tmem252 Tph1 Trbv5 Trgv4 Tro Trp53inp1 Ube2l6 Ugt2b35 Usp29 Vmn2r9 Vsx2 Xirp2 Xkrx Zfp708 Zfp758 Zfp759 Zfp831 Zfp976

Study: GSE128358
